Gene set: trichostatin A-5484
Species: Homo sapiens
Database: Harmonizome dataset CMAP Signatures of Differentially Expressed Genes for Small Molecules
Set type: small molecule perturbation
Association: gene-small molecule associations by differential expression of gene following small molecule perturbation
Measurement: gene expression by microarray

Increased expression (100):
ACSBG1 ACSF2 ADD3 ADM AHNAK2 BAIAP2 CCDC28A CDKN1C CEP104 CLGN CLMN CORO1A CRISPLD2 CSRP2 CXADR CYLD CYP46A1 DHRS2 DNAJC12 DNAJC6 DPYSL4 EFNB3 EPOR ETV5 EVI5
FAM13A FKBP1B FSCN1 FYN GARRE1 GEM GFPT2 GLDC GLRX GLS GRK5 GTF2B H1-0 HEY1 HSD17B11 HSPA2 JAKMIP2 KIAA0513 KIF5C LIMA1 LPCAT3 LYST MAP1B MAP1LC3B MARK4
MAST3 MLF1 MMD MXRA7 NAP1L3 NES NME5 NPC1 NRTN NXN OASL OTULINL PEX11A PIK3CD PLCG2 PLLP PRPH RAB11FIP1 RAI2 RALGPS1 RGL1 RGS2 RPS6KA5 RUNDC3B SAT1
SELENOP SERPINB9 SERPINI1 SH3GL3 SIRT4 SOX9 ST3GAL5 STON1 SWAP70 SYNE3 SYT11 TBXA2R TMSB15A TRIM2 TRIM52 TUBA4A TUFT1 TXNIP UNC119 WDR47 WIPI1 ZCCHC24 ZDHHC11 ZNF10 ZNF204P

Decreased expression (100):
- E2F3 (E2F transcription factor 3)
- POGK (pogo transposable element derived with KRAB domain)
- SARS2 (seryl-tRNA synthetase 2, mitochondrial)
- TRIM8 (tripartite motif containing 8)
- DENND2D (DENN domain containing 2D)
- TRAF5 (TNF receptor associated factor 5)
- SMG9 (SMG9 nonsense mediated mRNA decay factor)
- PPAN (peter pan homolog)
- EGR3 (early growth response 3)
- LY6G5C (lymphocyte antigen 6 family member G5C)
- SRSF4 (serine and arginine rich splicing factor 4)
- TBL1XR1 (TBL1X/Y related 1)
- NSD1 (nuclear receptor binding SET domain protein 1)
- MSL1 (MSL complex subunit 1)
- DNAJC7 (DnaJ heat shock protein family (Hsp40) member C7)
- AEN (apoptosis enhancing nuclease)
- SCN1B (sodium voltage-gated channel beta subunit 1)
- TRMU (tRNA mitochondrial 2-thiouridylase)
- CCND1 (cyclin D1)
- PPP1R8 (protein phosphatase 1 regulatory subunit 8)
- BRINP3 (BMP/retinoic acid inducible neural specific 3)
- GATA3 (GATA binding protein 3)
- AP5S1 (adaptor related protein complex 5 subunit sigma 1)
- INTS14 (integrator complex subunit 14)
- PRR3 (proline rich 3)
- CTDSP1 (CTD small phosphatase 1)
- TLCD3A (TLC domain containing 3A)
- NSMAF (neutral sphingomyelinase activation associated factor)
- FJX1 (four-jointed box kinase 1)
- METTL1 (methyltransferase 1, tRNA methylguanosine)
- TSKU (tsukushi, small leucine rich proteoglycan)
- NPY5R (neuropeptide Y receptor Y5)
- ZNF239 (zinc finger protein 239)
- LRFN4 (leucine rich repeat and fibronectin type III domain containing 4)
- INHBB (inhibin subunit beta B)
- LMNB2 (lamin B2)
- NUAK1 (NUAK family kinase 1)
- ZNF254 (zinc finger protein 254)
- METTL8 (methyltransferase 8, tRNA N3-cytidine)
- YJU2 (YJU2 splicing factor homolog)
- PDGFA (platelet derived growth factor subunit A)
- NHEJ1 (non-homologous end joining factor 1)
- SNHG3 (small nucleolar RNA host gene 3)
- MYC (MYC proto-oncogene, bHLH transcription factor)
- AKAP8 (A-kinase anchoring protein 8)
- TRIM16 (tripartite motif containing 16)
- NRIP1 (nuclear receptor interacting protein 1)
- ZIC1 (Zic family zinc finger 1)
- GABPB1 (GA binding protein transcription factor subunit beta 1)
- CLDN9 (claudin 9)
- COA7 (cytochrome c oxidase assembly factor 7)
- COIL (coilin)
- IRX5 (iroquois homeobox 5)
- HEMK2 (HemK methyltransferase 2, ETF1 glutamine and histone H4 lysine)
- ST3GAL1 (ST3 beta-galactoside alpha-2,3-sialyltransferase 1)
- SFMBT1 (Scm like with four mbt domains 1)
- EFNA1 (ephrin A1)
- MCM9 (minichromosome maintenance 9 homologous recombination repair factor)
- IRS1 (insulin receptor substrate 1)
- SLC29A2 (solute carrier family 29 member 2)
- NUP62 (nucleoporin 62)
- GTF2IRD1 (GTF2I repeat domain containing 1)
- PRR15L (proline rich 15 like)
- ERN2 (endoplasmic reticulum to nucleus signaling 2)
- TRIB3 (tribbles pseudokinase 3)
- USP5 (ubiquitin specific peptidase 5)
- EOGT (EGF domain specific O-linked N-acetylglucosamine transferase)
- ACKR3 (atypical chemokine receptor 3)
- MON1B (MON1 vesicular trafficking associated B)
- LUC7L2 (LUC7 like 2, pre-mRNA splicing factor)
- BATF (basic leucine zipper ATF-like transcription factor)
- SREK1 (splicing regulatory glutamic acid and lysine rich protein 1)
- CBFA2T3 (CBFA2/RUNX1 partner transcriptional co-repressor 3)
- IL15RA (interleukin 15 receptor subunit alpha)
- BANP (BTG3 associated nuclear protein)
- YAP1 (Yes1 associated transcriptional regulator)
- PTCD2 (pentatricopeptide repeat domain 2)
- TGIF1 (TGFB induced factor homeobox 1)
- DKK1 (dickkopf Wnt signaling pathway inhibitor 1)
- MEPCE (methylphosphate capping enzyme)
- GMEB1 (glucocorticoid modulatory element binding protein 1)
- CYP1A1 (cytochrome P450 family 1 subfamily A member 1)
- NME6 (NME/NM23 nucleoside diphosphate kinase 6)
- CTCF (CCCTC-binding factor)
- SLC25A38 (solute carrier family 25 member 38)
- TMEM223 (transmembrane protein 223)
- TRPS1 (transcriptional repressor GATA binding 1)
- RASGRP1 (RAS guanyl releasing protein 1)
- WDR74 (WD repeat domain 74)
- ZHX2 (zinc fingers and homeoboxes 2)
- KEAP1 (kelch like ECH associated protein 1)
- ZNF668 (zinc finger protein 668)
- PHLDA3 (pleckstrin homology like domain family A member 3)
- BCAR3 (BCAR3 adaptor protein, NSP family member)
- ZMIZ1 (zinc finger MIZ-type containing 1)
- ADNP (activity dependent neuroprotector homeobox)
- MRM1 (mitochondrial rRNA methyltransferase 1)
- TMEM268 (transmembrane protein 268)
- STC2 (stanniocalcin 2)
- XBP1 (X-box binding protein 1)
